# FCRL2

Organism: Homo sapiens
Source: Harmonizome dataset LINCS L1000 CMAP CRISPR Knockout Consensus Signatures
Set type: gene perturbation
Association: gene-gene associations by differential expression of gene A following perturbation of gene B
Measurement: gene expression by L1000 assay

Increased expression (250):
CXCL14, HPGD, TGFBR3, TXNDC9, OLFM4, AKR1C3, CD320, SEPTIN10, LGALS1, FABP1, PLA2G2A, APOD, CLGN, LGALS13, DYNLL1, UGDH, RTN2, KRT20, SCUBE2, GNAS, S100P, PITX3, PTCH1, SEMA3C, ADGRL2,
DLK1, MGLL, NME4, GSTM3, AQP3, TSPYL5, GPC3, GNA11, FHL1, DES, CDC42EP3, SPINK1, NPY1R, MECOM, ACSL5, SYNM, LAMP5, EMX2, DHRS2, SRC, MEOX1, CFTR, ZIC1, AKR1C2, GPX2,
AKR1B10, PSAT1, NR2F2, RNPS1, GRIA2, MANSC1, NELL2, SRGN, PRUNE2, ADGRF5, CLCA1, DEFA5, OLFML3, PDGFRA, PRKACB, PLAT, SMTN, TBC1D16, SPRY1, PPM1H, PPARG, KANK2, SPRED2, DACH1, NEFH,
PPP1R3C, PBX1, MFAP4, AKR1C1, SOSTDC1, ZBTB16, SPARCL1, TSPAN13, SUB1, SLC38A1, SLC24A3, SPAG16, PTGER4, FASN, CCL19, AZGP1, MEIS1, PCP4, GJA1, TSPAN12, INPP5A, PDZRN3, RGL1, EMP2, TMEM204,
TENT5A, GAS1, ZMIZ1, ITM2A, FCGBP, TSPAN7, COL4A5, QPCT, REG1B, CAV1, FERMT2, BIN1, AGR2, DUOX2, NDNF, PTGER3, CAMKK2, MATN2, MEN1, BMPR1A, TSEN2, PLBD1, XIC, CHKB, PEG3,
ARID4A, ELK3, CEP15, NAV3, CACNA2D2, MAOA, MEIS2, SERPINF1, GNG12, LYZ, SOWAHC, GNG11, RHOBTB3, IFI44, CADPS2, RPIA, KCNE4, MXRA7, PRKD3, TMSB15A, NCKAP1, TSPAN8, ADRA2A, COL4A6, EEF1A2,
HLA-DPA1, FABP4, NCAM1, CYTL1, SLC2A4RG, CHRDL1, CD69, NPTX2, STUB1, FZD6, RNASE1, TM4SF1, CDC42BPB, A2M, GLCE, PEG10, KIF2A, TBC1D9, TCEAL9, TLE2, NYNRIN, DEFA6, TNNC1, TDO2, BCHE,
GATA2, SYT1, LIMCH1, SEMA4C, TIMM17B, GYG1, WWTR1, EPHB3, SNX7, ZNF91, SPRY2, FRZB, TMEM158, CDC7, UBP1, SPRY4, PLXNA2, MAD2L1, GCG, AFP, TLCD3A, CTSW, MFAP2, LMO2, SH3BGRL,
WT1, FBXO5, TRAF5, GPA33, HNMT, SERPINA6, TRIM44, VWF, PCSK1, RAD51AP1, TIMP3, SFRP1, C7, PKD1, PRR16, FAM171A1, RTN1, TMPRSS2, SETBP1, TGFB1I1, COL3A1, IFITM3, ZFPM2, LMNB2, LOC283683,
RCAN2, TMED3, DNASE1L3, SLC44A4, H2AJ, PRAME, CD93, PIGR, TGFBR2, ARMCX1, SLC7A8, PGCKA1, SLC37A4, CSF2RB, NCAPD2, ENPP2, ATP11B, SNAP25, PLAGL1, CBX6, ESR1, BACE2, SUV39H1, HRAS, KLHL23

Decreased expression (248):
PCNA, RGCC, SAT1, HSPA6, THBS2, RPS4Y1, GRB7, EIF5A, PLAUR, DSP, DNTT, CCNB1, ATF3, NR4A2, SIRT3, CHST15, COBL, SLC16A1, VCAN, EPCAM, TNFRSF10B, GLA, BIK, HMGCS1, INHBA,
RAB11FIP1, CDKN1A, PPP1R15A, CHIC2, AQP9, NSFL1C, GAL, RBM47, TMEM230, PHLDA1, SMCO4, GLUL, CXCL8, SDC4, EREG, FOSB, S100A10, MZB1, HOMER3, MT1H, MCL1, RAI14, CLDND1, TPP1, KRT7,
FOXC1, HAL, CA2, POU2AF1, COL11A1, GPX1, IRS2, MXI1, KLF6, CLDN7, CAMK2N1, SIRPA, SCN3A, GABARAPL1, CTSB, PPP2CB, GM2A, TAGLN2, CDS2, WSB1, DDIT3, CHST11, SLC2A3, PRDX1, DNAJA1,
NOP56, SERINC5, GAS7, CD58, EFNA1, PSAP, HSPA5, GSDMB, SALL1, NLRP2, PTHLH, F5, GRB14, TRAPPC3, ITGAM, IL6R, KIAA0753, LAMC2, C5AR1, SQOR, OGA, SHTN1, DSTN, ALDH5A1, SLC25A46,
GPR137B, BPGM, SLC2A1, EYA2, HACD3, EZR, TYMS, MT2A, CTSH, HEXB, IFI30, FOXG1, H2BC5, SH3TC1, PSMB2, ASXL2, KLHL24, PLAU, RRAGD, MT1X, EGR1, SOX9, PRODH, NCF1C, CDH1,
CKS2, MME, CPS1, TASP1, RCBTB2, FGF1, TMEM176B, PHLDA2, IL1RN, ATP6V1B2, SRSF5, FTH1, SLC7A7, FYB1, ZMYM2, CD1B, CSNK2A1, VNN1, TAP1, CTNNB1, DUSP1, ABCG2, GNPTAB, CST6, IDH3B,
E2F2, POU4F1, AIM2, MCM2, EIF2S3, ATP6V1A, PCTP, SH3BP4, FXYD2, SNRPB2, ATG3, MT1HL1, LYST, TUBB2A, ACP5, HBEGF, TADA2A, ERBIN, CHD1, JAK2, NEAT1, P4HA2, RCAN1, PSMF1, MET,
EIF1AY, CANX, GRN, CHMP1B, SUPV3L1, BBX, PSMD3, BAG3, SNRPB, ZNHIT1, DMTF1, F3, CMAHP, SOX10, LTA4H, CARMIL1, IVNS1ABP, CCDC28A, RAB25, SLC39A14, CYP27B1, NEU1, SIK1, FRS2, ASCL1,
NPIPB3, DNAJB9, DIO1, SLC11A1, LINC00623, ADA, RUNX1, ETNPPL, GPRC5A, PTGES, HMGA1, CYP27A1, PMAIP1, BMP2, CCN3, DAZAP2, CDK2AP2, OCRL, TMEM59, YWHAE, MAP1LC3B, HNRNPC, SLC31A2, AVPI1, GPI,
GUCY2C, HSD17B4, TFAP2C, DSG2, FMO3, OGDHL, UFC1, TXNIP, CRLF1, OLFML2B, OLR1, PGGHG, ITFG1, UGT8, COL10A1, SLC30A1, BBOX1, ALDH8A1, TM4SF4, GTF2H4, METAP2, TRMT112, SEC14L2

Link: https://ncbi.nlm.nih.gov/gene/79368
